LJP007 HA1E 24H-bosutinib-10
Homo sapiens, Enrichr library LINCS L1000 Chem Pert

Set type: genes differentially expressed after treatment with a drug or compound
Resource: https://clue.io/

Up-regulated or higher (86):
FXYD3, ICAM1, OAS3, TMT1A, ATF3, IER5, PMAIP1, FDXR, MX1, H1-2, ZMAT3, NFKBIA, OLFM1, DDB2, GADD45A, STOM, CKS2, H2BC5, TAP1, GDF15, LSS, H2AC6, SESN1, IRF7, LDLR,
SCD, CEACAM6, IER2, IFI44L, YKT6, HLA-C, SFN, PLK2, HLA-F, IFITM1, CYP51A1, FOS, BST2, CITED2, IDI1, CYB5A, ALOX5, IFI6, JUNB, STAT1, SLC25A14, GCH1, H2BC12L, FGFR3, EBP,
H2BC12, PIR, PLSCR1, UBE2S, PPP1R15A, FDPS, HMGCS1, FDFT1, IFI27, IFIT3, HEXIM1, KIF20A, ISG15, TRIM22, IFIT1, GPNMB, HERC5, CCNB1, ELANE, C7, NR4A2, HMGCR, CXCL2, CPE, IRF9,
KPNA2, DHCR7, RSAD2, WASF1, ID1, EGR1, BTG2, RPS27L, CDKN1A, MSMO1, SQLE

Down-regulated or lower (66):
ABCC1, AHNAK, ALCAM, ALDH1A2, ARHGAP29, BHLHE41, BNIP3, BZW2, CCN2, CD200, CDC42EP3, CDH2, CEMIP2, COL5A1, COL6A3, DLD, DPYSL3, ENO1, EPHB2, FAM171A1, FHL1, GLIPR1, GOLT1B, GRB10, IGFBP3,
KCNMA1, KLK6, LAMB1, LOC100505650, LOX, LOXL1, LPXN, LTBP2, MAF, MELK, MET, MOK, MXRA8, NT5DC2, NTRK2, P4HA2, PAX8, PDLIM4, PGAM1, PGK1, PKP2, PLA2G2A, PLCB1, PRSS23, PRSS3,
RARRES1, RELN, SERPINE1, SINHCAF, SLC16A3, SPINK2, SPOCK1, SRGN, TBL1XR1, TGFBR2, TGM2, TM4SF1, TNC, VCAN, VEGFC, ZEB1
